# Crosstalk Activities Mepce P-Tefb GSE108830 1

Organism: Homo sapiens
Source: Enrichr library RNAseq Automatic GEO Signatures Human
Set type: genes differentially expressed between conditions of a GEO RNA-seq study

Up-regulated or higher (250):
ABC7-42404400C24.1 ABCA1 ABCA2 ABCC3 ABL1 ACOT7 ACSS1 ADAM28 ADD3 ADIRF AGR2 AGRN AHNAK AK4 AKR1C1 AKR1C3 AKR7A2 ALDH3A2 ALDOA APCDD1L AQP1 AREG ARHGAP45 ASAP2 ASAP3
ATOH8 ATP11A ATP8A1 BCL2L1 BHLHE40 BMP4 BMPR2 BNIP3 BTF3L4 CA12 CAMK2D CAST CBX5 CCDC3 CD74 CDC42BPG CDH11 CDK15 CDKN1A CDON CELSR1 CEMIP CLIC3 CLU COL18A1
COL1A2 COL5A1 COL6A1 COL6A3 COL7A1 CPD CPE CPOX CRYBG1 CSF1 CSPG4 CTNNBIP1 CTSD CTSZ CXXC5 CYP1B1 DAB2IP DAG1 DDR1 DEPDC1 DGCR5 DHRS3 DLG5 DPYD DPYSL2
EDIL3 EEF1A2 ELFN2 ENDOD1 ENO1 ENO2 EREG F11R FAM20C FASN FAT4 FGFRL1 FLG FLOT1 FN1 FOXP4 FUCA1 FZD7 G6PD GABARAPL2 GALNT10 GAPDH GGCX GLB1L2 GPC1
GPRC5C GSR GTF2I H4C9 H6PD HEG1 HES2 HLA-B HLA-DRA HMGCL HSPG2 ID1 ID3 IGFBP7 INSIG1 IRX3 ITFG1 ITGB4 KCNN4 KIAA1217 KITLG KRCC1 KRT19 KRT7 KRT80
L1CAM LAMA3 LAMA5 LAMB2 LAPTM5 LBH LDHA LDLR LFNG LGALS12 LIPG LLGL2 LMNA LONRF2 LPIN1 LRP5 LTBP3 LYST MAMDC2 MDFI MELTF MEPCE MLPH MNMIP1 MORC4
MRC2 MT-CO2 MTHFR MTMR2 MXRA8 MYLK MYO18A MYOF NDRG1 NEBL NEK9 NGFR NQO1 NUP210 OLFML2A P4HA1 P4HA2 P4HTM PBX1 PCDH1 PDE7B PEG10 PER3 PEX10 PFKFB4
PGCKA1 PGD PIGV PKM PLAAT4 PLCG2 PLEC PLEKHA2 PLEKHA7 PLEKHG4 PLOD1 PLXNA1 PLXND1 PPFIBP2 PRKAR1A PRKCA PRRC2B PTPRJ PTPRU RARRES2 RASA4 RBBP4 RBM47 RCSD1 RGPD6
RHOBTB3 RIMBP3C RIPK4 RP11-295K3.1 RP11-466H18.1 RPL17-C18orf32 RXRA S100A10 SCD SCN1B SDC3 SEMA3B SEMA6B SERPINA1 SERPINB1 SERPINB9 SH3PXD2A SH3TC2 SHC3 SLC16A3 SLC47A1 SLC6A6 SMAD6 SMARCD3 SORL1
SPTAN1 SREBF1 SYT15 SYTL1 TGFA TGFBI TINAGL1 TNS3 TRIM16 TRIM16L TRIOBP TSC22D3 TSPAN9 TTC39C TUBB2B TXNRD1 USP12 VWA1 WASF2 ZBTB7C ZDHHC20 ZFYVE28 ZMIZ1 ZNF488 ZNF608

Down-regulated or lower (250):
ABHD5, ABL2, AC002398.9, ADAMTS6, ADGRF1, ADGRF5, ADM, AEN, AJUBA, AKAP12, ALS2CL, ANKRD1, ANKRD13A, ANKRD33B, ANP32E, AOX1, APBA2, APBB1IP, ARHGAP19, ARHGEF28, ARL4C, ARMCX1, ATP11C, ATP2B1, ATP6V0A4,
ATP8B1, BASP1, BMP2K, BUB1, C10orf55, C11orf24, C12orf75, C1orf21, CAVIN2, CCBE1, CCDC69, CCDC80, CCN2, CCRL2, CD163L1, CD83, CDC123, CDC34, CDC42EP2, CDH4, CDK17, CDV3, CH507-42P11.8, CHIC2, CHML,
CHRNB1, CHST7, CLTB, COL12A1, COL8A1, CPED1, CRY1, CSF2RA, CST1, CTD-3074O7.11, CTSC, CXCR4, CYLD, CYTH3, DAD1, DCUN1D5, DDX21, DENND2A, DIMT1, DLC1, DNAJC1, DOCK11, DOCK4, DPF3, DSE,
DUSP5, DYSF, EBNA1BP2, ECM1, EEF1A1, EEF1E1, EIF2S2, EIF4EBP1, ENPP1, EPB41L4B, ETS1, ETS2, EXTL3, EZR, F3, FADS3, FAM107B, FERMT2, FILIP1L, FRMD6, FYN, FZD2, G0S2, GALNT6, GPR176,
GPRC5B, GPRIN1, GREB1L, GTPBP4, HAS2, HBEGF, HDAC9, HMOX1, HOMER1, HOMER3, ICAM1, IER3, IKBIP, IKBKGP1, IL24, IL6, IL6ST, ILDR2, IRAK1, ISCU, ITPR2, KISS1, LAMB3, LGMN, LIMA1,
LRIG1, MAP7D3, MARCHF4, MBD2, MGAT1, MGAT5, MGLL, MIS18BP1, MMP1, MMP14, MOK, MOSPD1, MRPL14, MRPL52, MT1E, MT2A, NAMPT, NAV3, NCEH1, NEDD4, NEDD4L, NFKB1, NFKBIA, NFKBIE, NGDN,
NIN, NLRP3, NOG, NRSN1, ODC1, OSBPL6, PALM2AKAP2, PAQR3, PARD6B, PDP1, PGM2, PHLDB2, PLAT, PLAU, PLS3, PNP, POLR1B, POLR1C, POLR1G, POP7, POU2F2, PPFIBP1, PPP2R1B, PRMT5, PROSER2,
PSMD2, PTPRB, PTX3, PVR, PYURF, RAB32, RAB5IF, RAI14, RELB, RFTN1, RGMB, RGPD5, RGS10, RIMS2, RMND5A, RNF144B, ROBO3, RP11-196G11.1, RP11-407N17.3, RP11-613M10.8, RP13-582O9.6, RPL22L1, RPL36A, RPL39, SACS,
SARS1, SAV1, SBDS, SCFD1, SCG5, SCN5A, SDCBP, SEC14L1, SEMA7A, SERPINE1, SHISA2, SLC25A5, SLC39A14, SLC3A2, SLC8B1, SMS, SMTN, SMURF2, SNX30, SNX6, SOCS2, SQOR, SRGN, SSR3, STC1,
STMN1, SUCO, TACSTD2, TAF5, TAP2, TARS1, TEX10, TGM2, TLR4, TMEM14B, TMEM14C, TNFAIP2, TNFSF15, TRBC2, TRIB3, TRIP6, TUBB6, UAP1, VASP, VEGFA, VOPP1, WNT5B, ZBTB38, ZFP36L1, ZNF185

Study: GSE108830
